Set: Vandetanib_A-172
Species: Homo sapiens
Database: Harmonizome dataset Tahoe Therapeutics Tahoe 100M Perturbation Atlas
Description: Vandetanib perturbation in A-172 cell line (Tahoe Therapeutics)
Set type: drug perturbation
Association: gene-drug perturbation associations by differential expression of gene following drug perturbation
Measurement: gene expression by RNA-seq

Increased expression (100):
SERPINE1, ABCA1, AKAP12, DLG1, TRIO, LOX, FBN1, COL3A1, GAPDH, LOXL2, SOD2, KCNMA1, UBC, SPARC, AKT3, P4HA1, CANX, PLAT, COL8A1, STC1, BNIP3L, PGK1, FNDC3B, TNIP1, HSP90B1,
ELL2, SLC5A3, COL1A2, ATP13A3, OGA, USP34, IQGAP1, CALR, OPTN, ITGB1, ARRDC3, SERPINE2, NDRG1, LDHA, SBF2, CYLD, SEMA5A, SPTBN1, ZEB1, APP, COL5A2, PLOD2, SQSTM1, PJA2, GOLGA4,
WDFY1, INSIG2, TAOK1, GBE1, ANXA2, FLNB, PHC3, UAP1, HSPA5, AHNAK, RICTOR, DST, HELZ, ESYT2, MYOF, PSD3, MDM2, CD109, RPS6KA3, ZBTB20, NR3C1, AUTS2, DENND5A, SUCO, KLF7,
YWHAE, KIFAP3, CD99, RABGEF1, AFF4, HIVEP2, THBS2, NGLY1, PPFIBP1, KMT2C, DCAF6, LMAN1, SIPA1L3, HLA-E, FAM107B, RAB6A, BACE2, SSBP2, SEPTIN2, PICALM, MARCKS, NAV2, NAP1L1, TFPI, PDIA6

Decreased expression (100):
- TMSB10 (thymosin beta 10)
- MAP1B (microtubule associated protein 1B)
- PODXL (podocalyxin like)
- CDH13 (cadherin 13)
- IFITM3 (interferon induced transmembrane protein 3)
- ANKRD11 (ankyrin repeat domain 11)
- KCNQ5 (potassium voltage-gated channel subfamily Q member 5)
- COL5A1 (collagen type V alpha 1 chain)
- FN1 (fibronectin 1)
- RPS6 (ribosomal protein S6)
- POTEF (POTE ankyrin domain family member F)
- ABI3BP (ABI family member 3 binding protein)
- HSP90AA1 (heat shock protein 90 alpha family class A member 1)
- RPL35A (ribosomal protein L35a)
- ISG15 (ISG15 ubiquitin like modifier)
- HS3ST3A1 (heparan sulfate-glucosamine 3-sulfotransferase 3A1)
- MT2A (metallothionein 2A)
- CACNA2D3 (calcium voltage-gated channel auxiliary subunit alpha2delta 3)
- IGFBP3 (insulin like growth factor binding protein 3)
- EFNA5 (ephrin A5)
- SUCNR1 (succinate receptor 1)
- ADAMTS6 (ADAM metallopeptidase with thrombospondin type 1 motif 6)
- IFI16 (interferon gamma inducible protein 16)
- SAMD9 (sterile alpha motif domain containing 9)
- PLXNA2 (plexin A2)
- ABL2 (ABL proto-oncogene 2, non-receptor tyrosine kinase)
- IFITM1 (interferon induced transmembrane protein 1)
- RPL35 (ribosomal protein L35)
- RPL28 (ribosomal protein L28)
- IL7R (interleukin 7 receptor)
- CAVIN1 (caveolae associated protein 1)
- RPL36 (ribosomal protein L36)
- RPL34 (ribosomal protein L34)
- SEC61G (SEC61 translocon subunit gamma)
- RPLP1 (ribosomal protein lateral stalk subunit P1)
- S100A10 (S100 calcium binding protein A10)
- RPL37A (ribosomal protein L37a)
- DIRAS3 (DIRAS family GTPase 3)
- TIMP2 (TIMP metallopeptidase inhibitor 2)
- SLC38A1 (solute carrier family 38 member 1)
- HSPB1 (heat shock protein family B (small) member 1)
- RPLP2 (ribosomal protein lateral stalk subunit P2)
- RNF213 (ring finger protein 213)
- RPS27 (ribosomal protein S27)
- FLNA (filamin A)
- RIGI (RNA sensor RIG-I)
- HLA-C (major histocompatibility complex, class I, C)
- DCLK2 (doublecortin like kinase 2)
- ASPH (aspartate beta-hydroxylase)
- HMGB1 (high mobility group box 1)
- SORBS2 (sorbin and SH3 domain containing 2)
- OASL (2'-5'-oligoadenylate synthetase like)
- TUBB4B (tubulin beta 4B class IVb)
- SMC4 (structural maintenance of chromosomes 4)
- BAZ1B (bromodomain adjacent to zinc finger domain 1B)
- HNRNPA2B1 (heterogeneous nuclear ribonucleoprotein A2/B1)
- RRBP1 (ribosome binding protein 1)
- FTL (ferritin light chain)
- LRRC17 (leucine rich repeat containing 17)
- LMNA (lamin A/C)
- ADAR (adenosine deaminase RNA specific)
- RPL23 (ribosomal protein L23)
- MYL12A (myosin light chain 12A)
- GNAI2 (G protein subunit alpha i2)
- IFI6 (interferon alpha inducible protein 6)
- GSE1 (Gse1 coiled-coil protein)
- CEP112 (centrosomal protein 112)
- CENPF (centromere protein F)
- RPS17 (ribosomal protein S17)
- PLSCR1 (phospholipid scramblase 1)
- ECM1 (extracellular matrix protein 1)
- ITGA5 (integrin subunit alpha 5)
- TUBB (tubulin beta class I)
- PFN1 (profilin 1)
- PCDH7 (protocadherin 7)
- KIAA1549L (KIAA1549 like)
- DGKG (diacylglycerol kinase gamma)
- TNS3 (tensin 3)
- ASPM (assembly factor for spindle microtubules)
- DIAPH3 (diaphanous related formin 3)
- RPS6KA2 (ribosomal protein S6 kinase A2)
- S100A9 (S100 calcium binding protein A9)
- FLT1 (fms related receptor tyrosine kinase 1)
- RSAD2 (radical S-adenosyl methionine domain containing 2)
- TPI1 (triosephosphate isomerase 1)
- PSMD1 (proteasome 26S subunit, non-ATPase 1)
- RPS19 (ribosomal protein S19)
- RPS16 (ribosomal protein S16)
- FMN2 (formin 2)
- RPS14 (ribosomal protein S14)
- WARS1 (tryptophanyl-tRNA synthetase 1)
- IFI27 (interferon alpha inducible protein 27)
- SPDL1 (spindle apparatus coiled-coil protein 1)
- OCIAD2 (OCIA domain containing 2)
- AHNAK2 (AHNAK nucleoprotein 2)
- EIF5B (eukaryotic translation initiation factor 5B)
- OAZ1 (ornithine decarboxylase antizyme 1)
- RPL37 (ribosomal protein L37)
- UQCRQ (ubiquinol-cytochrome c reductase complex III subunit VII)
- ANLN (anillin, actin binding protein)
